Organism: Rattus norvegicus
Source: Enrichr library DrugMatrix
Set type: genes differentially expressed in rat or human cells and tissues after a compound
Resource: https://ntp.niehs.nih.gov/drugmatrix/

Up-regulated or higher (288):
Abcc2, Abcc4, Acaa1b, Acaa2, Acadm, Acsl4, Adam15, Adi1, Agrn, Agxt2, Aif1, Akr1b15, Akr7a3, Anxa5, Ap2m1, Arhgap27, Atp1b1, Atp5mc3, Atp6ap2, Atp6v1c1, Bcas2, Bri3, Bzw1, C1qa, C1qbp,
C1qc, C2, Calm2, Calm3, Ccl5, Ccl6, Cd53, Cd63, Cd74, Cdc42, Cdv3l1, Cggbp1, Cib1, Cidea, Clta, Cltrn, Cnppd1, Comt, Copa, Cops4, Cotl1, Cox5a, Cpeb4, Cstb, Ctsl,
Ctss, Cxcl10, Cxcl11, Cxxc5, Cyp4a8, Dab2ip, Ddi2, Ddx6, Dennd5a, Dnajb9, Dnpep, Dusp7, Egln1, Eif3g, Eif4a1, Eif5, Epcam, Ephx1, Fcf1, Fcgr3a, Fh, Fkbp1a, Fkbp5, Folr1, Furin,
G0s2, G6pd, Gadd45a, Gal, Gars1, Gbe1, Gc, Gclm, Gda, Gdf15, Glmp, Glul, Gnb1, Golga7, Gpat4, Gpnmb, Gpr21, Gpx2, Gpx3, Grn, Gsta2, Gstm1, Gsta3, Gstp1, Gstt3, H1f0,
Hao2, Havcr1, Hmgn3, Hnrnpa1, Hnrnpk, Hnrnpm, Hopx, Hp, Hprt1, Hspa4, Hspbap1, Ibsp, Ifngr1, Ints14, Ip6k1, Irak2, Irf1, Irf7, Itm2c, Kansl2, Kcna2, Klc4, Pnp, Lamtor1, Lcn2,
Lcp1, Ldha, LOC100910973, LOC120101643, Lrp2, Lrpprc, Ly86, Lyz2, Macroh2a1, Maf, Manba, Map3k12, Mat2b, Mgmt, Mgst1, Minpp1, Mmp11, Msl2, Nedd4, Nedd8, Nfe2l2, Cbfb, Nid2, Npc2, Npm1,
Nqo1, Nudt21, Numb, Oasl, Ostf1, Papss1, Pccb, Pdia3, Per1, Pgam1, Phb2, Pitpnb, Pkig, Plac8, Plcg1, Plpbp, Plpp2, Plpp3, Pnpla2, Pnrc1, Polr1h, Ppp1cb, Ppp3r1, Prdx1, Prkci,
Prps1, Psma1, Psma5, Psma6, Psmb10, Psmb3, Psmb9, Psmd11, Psmd5, Psmd6, Psme1, Psme2, Ptgr1, Ptpn6, Pts, Rab11a, Rack1, Ran, Rarres2, Rbp1, Resf1, RGD1564906, Rheb, Rhoc, Rin2,
Rnaset2, Rnf19a, Rpl10, Rpl23, Rpl39, Rps11, Rps15, Rps19, Rps6, Rraga, Rsad2, RT1-Da, RT1-DMb, Sdcbp, Sdhb, Sec11a, Sf3b2, Sft2d1, Skap2, Slc22a12, Slc25a4, Slc40a1, Slpi, Snn, Snrpel1,
Snw1, Snx3, Snx5, Sod1, Spcs3, Spp1, Sptbn1, Srrm2, Srsf5, Srxn1, Stat2, Stat3, Stk10, Stmn1, Stmp1, Sub1, Dst, Sumo3, Swi5, Taldo1, Tbce, Tfam, Tgm2, Tmed7, Tmed9,
Tmem14c, Tmem176a, Tmem205, Tmem252, Tmem50a, Tns1, Tob2, Trim28, Tsc22d4, Tsku, Tspan8, Tubb4b, Tubb5, Txn1, Txnip, Tyrobp, Uap1l1, Ube2b, Ube2z, Ucp1, Ugdh, UGT1A6, Ugt2b7, Unc50, Uso1,
Usp2, Usp5, Vdac2, Vps25, Wbp1l, Wbp2, Wdr13, Yrdc, Ythdf3, Ywhah, Zeb1, Znrf1

Down-regulated or lower (312):
Cox7b, Atp5f1a, Prss8, Nme2, Slc7a12, Agtrap, Fads1, Chpt1, Galnt11, Rhog, Rab29, Ssr2, Rpl6, Atp5mc2, Nat8f3, Ndufb8, Nr0b2, Psph, Slc3a1, Arid2, Slc25a45, Tnip1, Fam20c, Micos10, Atp5mc1,
Mrpl16, Rps8, Gatm, Egf, Kmt2b, Palm2akap2, Fbln5, Bsg, Aadat, Cela1, Ivd, Anpep, Slc22a1, Msrb1, Camk2n1, Suclg1, Sat2, Abca2, Acat1, Mrpl27, Dpys, Lhpp, Bnip3l, Atp5po, Bckdhb,
Pfdn5, Cdip1, Ethe1, Fmc1, Iah1, Mmp2, Idh3g, Tff3, Hmgn1, Ggh, Uty, Aspa, Slc22a5, LOC690109, Atp5mf, Lamtor2, Cryz, Slc6a8, Araf, Bkgd, Anp32a, Sert1, Fgf9, Atp6v1f, Krt7,
Il33, Slc6a18, Slc25a10, Inmt, Eps8l2, Dus1l, Lage3, Rab5a, Fuca1, Vps51, Aldh6a1, Hoga1, Kctd6, PTHR1, Rhoa, Dusp11, Cul3, Adora3, Popdc2, Wdfy1, Pfdn1, Tagln, Grpel1, Plekhb2, Mpc1,
Gng13, Rpl32, Mgp, Ak3, Sparc, Rb1, Tmem126a, Nptxr, Calml4, Pdzk1ip1, Cth, Ppfibp1, Hrg, C10h5orf15, Calb1, Hnmt, Thnsl2, Prlr, Cox19, Mrps35, Mpp1, LOC100125365, Dpp4, Spp2, Slco1a1,
C5h1orf210, Gss, Slc25a30, Chd1l, Galm, Pbld1, Defb1, Cisd3, Son, Commd8, Vdac3, Cxcl12, Fbp1, Acox1, Fn3k, Dio1, Mrps5, Cyp2c11, Pdk2, Prph, Abhd14b, Ahcy, Rpl29, Mrpl15, Mtarc2,
Kdelr2, Gucy1b2, Rpsa, Hmga2, Sult1c2a, Cdo1, Ccdc80, Elovl1, Cnn3, Ppp2cb, Cycs, Slc22a18, Pck1, Pgap6, Lypla1, Gdi2, Slc7a7, Alad, Igfbp5, Alas2, Pttg1ip, Slc38a3, Tmbim6, Fxyd2, Pabir1,
Slc22a2, Bmp4, Mdh2, Rpl12, Espn, Nit2, LOC103690178, Akr1b1, Rps17, Lrpap1, Cndp1, Grhpr, Crym, Erlin1, Ephx2, Abhd14a, Isoc2b, Mrpl42, Cuta, Crat, Emc2, Rrp7a, Fth1, Serf2, Psat1,
Acy1, Fmo3, Khk, Hibadh, Nrep, Lamp1, Kifc1, Hspa5, Kiaa1191, Ndufb5, Pcca, Atp5f1c, Ddc, Sdhd, Thap4, Acta2, Ndufa3, Ncbp1, Ca2, Acadvl, Hsbp1, Apoo, Rab5if, Acadl, Kmt5a,
Ctsh, Slc2a5, Nme3, Chchd3, Selenop, Atp5f1d, Ldhb, Coa5, Mrpl9, Cmbl, Vegfa, Ldhd, Sdf4, Nfib, Pah, Lamp2, Acss2, Tacr1, Fahd2a, Fah, Etfb, Nudt4, Pgk1, Macrod1, Tmem256,
Slc4a4, Dcxr, Eps8, Ntmt1, Ak4, Tsen34, Tln2, Dmgdh, Haao, Nherf1, Nit1, Osgin1, Apcs, Rnasek, Glod5, Manf, Upb1, Pecr, Kank1, Ehhadh, Sdc2, Dao, Tpm4, Mrps23, Scoc,
Eci3, Hspa8, Sypl1, Mesd, Gabarap, Enpep, Tpcn1, Ndufb10, Sgta, Tpm2, Slc16a1, Retsat, Mcrip2, Ndufa5, Icam2, Pgcka1, Unc5a, Uqcrh, Gchfr, Pxmp2, Nr1h3, Rps3a, Gclc, Aspg, Ninj1,
Cltc, Fuom, Echdc2, Prxl2b, Perp, Ptcd3, Coprs, Nlgn2, Crb3, Park7, Tpt1, Rida

Gene list: Lead (II) Acetate-200 mg/kg in Saline-Rat-Kidney-5d
